AB-83-EW00_0.1uM
Homo sapiens, Harmonizome dataset NIBR DRUG-seq U2OS MoA Box Gene Expression Profiles

Dose=0.1uM, 1,3-Dipropyl-7-methylxanthine (Novartis, 161713)

Link: https://pubchem.ncbi.nlm.nih.gov/compound/161713
Set type: drug perturbation
Association: gene-drug perturbation associations by differential expression of gene following drug perturbation
Measurement: gene expression by RNA-seq

Increased expression (7):
CSNK2B, TIMM8B, RPL34, COX8A, VCX2, RPL38, CLTB

Decreased expression (19):
- ZNF740 (zinc finger protein 740)
- NFRKB (nuclear factor related to kappaB binding protein)
- TINF2 (TERF1 interacting nuclear factor 2)
- SH3PXD2A (SH3 and PX domains 2A)
- DEK (DEK proto-oncogene)
- SRSF5 (serine and arginine rich splicing factor 5)
- NAA50 (N-alpha-acetyltransferase 50, NatE catalytic subunit)
- ARFGEF2 (ARF guanine nucleotide exchange factor 2)
- EIF4EBP2 (eukaryotic translation initiation factor 4E binding protein 2)
- UBAC2 (UBA domain containing 2)
- EPS8L2 (EPS8 signaling adaptor L2)
- TTF1 (transcription termination factor 1)
- FGFRL1 (fibroblast growth factor receptor like 1)
- STEAP3 (STEAP3 metalloreductase)
- EIF1 (eukaryotic translation initiation factor 1)
- ARHGEF18 (Rho/Rac guanine nucleotide exchange factor 18)
- PPP1R14B (protein phosphatase 1 regulatory inhibitor subunit 14B)
- SIRAL2 (SIR2 antiphage like 2)
- PRCC (proline rich mitotic checkpoint control factor)
